Organism: Rattus norvegicus
Source: Enrichr library DrugMatrix
Set type: genes differentially expressed in rat or human cells and tissues after a compound
Resource: https://ntp.niehs.nih.gov/drugmatrix/

Up-regulated or higher (307):
Abat, Acaa2, Acadl, Acads, Acadvl, Acat1, Agt, Ahcy, Aif1, Ak2, Alad, Alb, Amfr, Anapc11, Ang, Aox1, Apoa1, Apoa2, Apoa5, Apoe, Araf, Arg1, As3mt, Asgr1, Asgr2,
Atp5f1a, Atp5mc3, Atp5pb, Atp5po, Atp6v0b, Atp6v1f, Avpr1a, Azgp1, Baat, Bach1, Bola1, Brk1, C18h18orf32, C1h11orf58, C3, C4bpb, C9, Ca3, Ca5a, Cbs, Cd302, Cd63, Cdc50a, Cdo1, Cdv3l1,
Cela1, Cfap20, Cfi, Chst10, Cib2, Cisd1, Cldn3, Clpx, Clta, Cmbl, Commd5, Commd6, Cope, Cox5a, Cpn1, Cpt1a, Crat, Crem, Csad, Csgalnact2, Cstb, Ctsl, Cul3, Cxcl1, Cyp2c11,
Cyp2e1, Cyp3a18, Cyp4f6, Cyp51, Ddx27, Decr1, Dgat2, Dhrs3, Dnaja2, Dnajc3, Uox, Dph3, Dram2, Echdc2, Echs1, Ednra, Eef1b2, Eef2, Ehhadh, Eif2s1, Eif2s2, Eif3g, Eif4a1, Eif4e2, Emc3,
Enc1, Enpp2, Ephx2, Erlin1, Etfb, Exosc5, F10, F5, Fabp1, Fabp7, Fbp1, Fbxo9, Fcgrt, Fetub, Fgb, Fmo1, Fmo3, Fmo5, Ftcd, Fth1, Fyttd1, G0s2, Gck, Gckr, Gjb1,
Glrx3, Grpel1, Hacl1, Hadhb, Hp, Hsd17b10, HSD3B, Ibsp, Il6r, Isca2, Itih3, Itpr3, Ivns1abp, Kat2b, Klf9, Klkb1, Kmt2b, Ldha, Ldhal1, Lipc, Lmbrd1, LOC679725, Lrp1, Ltap1, Luc7l2,
Lypla1, Macrod1, Maob, Map2k5, Mdh2, Mfsd2a, Minpp1, Mlycd, Mpdu1, Mpst, Mrpl15, Mrpl16, Mrpl27, Mrpl46, Mrpl53, Mrps23, Msrb1, Mterf4, Napa, Ndufa3, Nedd4l, Nifk, Nit1, Nlgn2, Nme1,
Nme3, Nop10, Nop9, Npc2, Nqo1, Nr0b2, Nsdhl, Ntmt1, Nubp1, Nudt4, Nupr1, Orm1, Os9, Pabir1, Pacc1, Pah, Pbld1, Pck1, Pdcd2, Pdcd6, Pdia3, Pfdn5, Pgcka1, Pgrmc2, Pigr,
Pkdcc, Plekhb1, Pold4, Polg2, Pon1, Pon2, Pop5, Popdc2, Ppcs, Ppp1r3c, Psma2, Psma5, Psma6, Psmb10, Psmb3, Psmb4, Psmb7, Psmc1, Psmd4, Psme1, Pts, Pxmp4, Rab5if, Raly, Ran,
Rbis, Rbp1, Rcl1, Rdh16, Reep6, Retreg1, Retsat, RGD1561181, RGD1563521, RGD1564906, RGD1565157, Rheb, Rida, Rnf130, Rnls, Rpl10, Rpl21, Rpl29, Rpl32, Rpl35a, Rps10, Rps11, Rps17, Rps20, Rps3a,
Rps8, Rpsa, Rtcb, Sar1b, Sdf2l1, Sdhd, Sds, Selenof, Selenow, Serpina3m, Serpina3n, Serpina7, Serping1, Sert1, Slc22a1, Slc37a4, Smad5, Sod1, Son, Sparc, Spp2, Srsf3, Stat3, Sts, Stt3b,
Sub1, Swi5, Tars1, Tfam, Timm10, Tm4sf4, Tm9sf2, Tmed9, Tmem14c, Tmem150a, Tmem176a, Tmem205, Tmem208, Tpt1, Tsc22d3, Tsku, Ttn, Txndc12, Txndc15, Ugp2, UGT1A6, Ugt2b15, Upb1, Uqcrh, Urah,
Utp3, Uxt, Vmp1, Wbp1l, Yars1, Zfp189, Zfp354a

Down-regulated or lower (293):
Pmvk, Xpo7, Lman1, Cyp2c22, Cyb5a, Mrpl28, Cmc1, Cyp2a2, Dnajc9, Phb2, Adtrp, Cxxc5, Cxcl9, Lias, Fkbp1a, Prph, LOC120101643, C1s, Pxmp2, Dab2ip, Havcr1, Ubqln1, Gnb1, Tmem256, Rnase4,
Marchf6, Acsl1, Psma1, Vtn, Pklr, Vegfa, Canx, Rpl12, Ethe1, Pgap6, Slc34a2, Ndufs7, Ccl6, Ebpl, Oaf, Mmp2, Fads2, Faap24, Lamp2, Apcs, Akr1a1, Gnmt, Pnp, Tat, Taldo1,
Cdipt, Gstt3, Cxcl12, Itih4, Txn1, G6pc1, Mbl1, Sult1e1, Mrpl42, Mgmt, Scp2, Prelid1, Mgst1, Adh1c, Rnf10, Ssx2ip, Cdk1, Mesd, Cyp2f4, Lrp11, Bkgd, Sephs2, Hmgb1, Tcea3, Timm8a1,
Gstm1, Gsta3, Inmt, Shmt2, Clu, Acad8, Rnf19a, Immt, Serpina3c, Cnot8, Khk, Kank1, Rps19, Tarbp2, Emc10, Rfc1, Ccdc126, Ghdc, Spc24, Lhpp, Mtarc1, Hspa5, Tmed10, Pemt, Sod2, Ttc13,
Slc25a10, Rnf181, Tmpo, Cdh1, Ppa1, Serbp1, Fgf9, Pmpca, Rarres2, Osgin1, Enpp3, Akap4, Dmgdh, Glod5, Smim26, Katnbl1, Icam1, Tacr1, Lamtor2, Papss2, Akr1d1, Hmgn1, Dpys, Nrep, Arf4,
Cops9, Tubb4b, Cycs, Kmo, Nnt, Prdx1, Rps6, Gc, Akr1c14, Serp1, Wfdc2, Alas2, C13h1orf115, Tent2, Cd1d1, Klc4, Rcbtb2, Srd5a1, Pttg1ip, Fndc3a, Slc19a2, Pecr, Pdia4, Serpini2, Mpnd,
Ephx1, Grhpr, Ddc, Asic3, Sult1a1, Haao, Carhsp1, Ccdc47, Fcna, LOC100125365, Arap1, Vps51, Otc, Arhgef19, Psma4, Nr1h4, Msmo1, Dlat, Mpc1, Nptxr, Zfp36l1, Acly, Spcs3, Tspan12, Dnajc15,
Tcp1, Ces1e, Ssr3, Manf, C1galt1c1, Adora3, Nipsnap1, Trir, Mif, Mrps12, Apoc1, Calm3, Flna, Aldh3a2, Ctsc, Ndufb8, Perp, Abcb6, Cavin3, Pyroxd2, Dusp7, Tubb5, Ptgr1, Rab38, Pnrc1,
Fasn, Dusp11, Papolb, Gucy1b2, Cyp1a2, Tln2, Acox1, Gsta2, Puf60, Dusp2, Sec11a, Selenop, Slco2b1, Acss2, Diaph1, Degs1, Prodh2, Rpl23, Sult2a1, C5h1orf210, Cisd3, Amacr, C5l1, Smim7, Myh9,
Adi1, Spag9, Cyp2c6, Abi1, Akr7a3, Prdx4, Abhd8, Slc22a18, Nit2, Id3, Nfib, Mrps35, Stac3, Mrps5, Thada, Ei24, Anapc5, Abcc6, Rpl6, Iah1, Sdhb, Pole4, Ripk4, Nfe2l2, Slc39a4,
Cpb2, Atic, Plin3, Rnasek, Plg, Hmga2, Atp5f1d, Comt, Gchfr, Laptm4b, Prodh1, Hhex, P4hb, Hnrnpk, Dstn, Stmn1, Mrfap1, C1qbp, Rnf7, Mst1, Creld2, Abtb2, Enpep, Banf1, Churc1,
Gdi2, Dhtkd1, Cth, Gbe1, Anp32e, Serpina10, Slc25a30, Kcna2, Use1, Insig2, Hrg, Eif5, Gda, Depp1, Pdlim1, Rpl10a, Vkorc1

Gene list: Cetraxate-1503 mg/kg in CMC-Rat-Liver-1d
